LJP009 HEPG2 24H-mitoxantrone-10
Homo sapiens, Enrichr library LINCS L1000 Chem Pert

Set type: genes differentially expressed after treatment with a drug or compound
Resource: https://clue.io/

Up-regulated or higher (144):
- MT1F (metallothionein 1F)
- GPM6A (glycoprotein M6A)
- IL7R (interleukin 7 receptor)
- MAPKAPK2 (MAPK activated protein kinase 2)
- SERPINA1 (serpin family A member 1)
- PRKAR2B (protein kinase cAMP-dependent type II regulatory subunit beta)
- SERPING1 (serpin family G member 1)
- PSMB9 (proteasome 20S subunit beta 9)
- EFEMP1 (EGF-like fibulin extracellular matrix protein 1)
- MDFIC (MyoD family inhibitor domain containing)
- NRGN (neurogranin)
- NELL2 (neural EGFL like 2)
- CFH (complement factor H)
- WDR13 (WD repeat domain 13)
- CPVL (carboxypeptidase vitellogenic like)
- CAP2 (cyclase associated actin cytoskeleton regulatory protein 2)
- GNG12 (G protein subunit gamma 12)
- EMP3 (epithelial membrane protein 3 (MAM blood group))
- COL5A2 (collagen type V alpha 2 chain)
- AQP3 (aquaporin 3 (Gill blood group))
- CKB (creatine kinase B)
- PCSK6 (proprotein convertase subtilisin/kexin type 6)
- PSIP1 (PC4 and SRSF1 interacting protein 1)
- S100A10 (S100 calcium binding protein A10)
- IFT57 (intraflagellar transport 57)
- CAPN2 (calpain 2)
- HOMER2 (homer scaffold protein 2)
- PPIC (peptidylprolyl isomerase C)
- DPYD (dihydropyrimidine dehydrogenase)
- SFXN3 (sideroflexin 3)
- MAN2B1 (mannosidase alpha class 2B member 1)
- CCN1 (cellular communication network factor 1)
- HLA-DQB1 (major histocompatibility complex, class II, DQ beta 1)
- RUBCNL (rubicon like autophagy enhancer)
- ALCAM (activated leukocyte cell adhesion molecule)
- NRP1 (neuropilin 1)
- ADGRF5 (adhesion G protein-coupled receptor F5)
- PAPSS1 (3'-phosphoadenosine 5'-phosphosulfate synthase 1)
- OS9 (OS9 endoplasmic reticulum lectin)
- SULF1 (sulfatase 1)
- E2F2 (E2F transcription factor 2)
- RAB2A (RAB2A, member RAS oncogene family)
- LRPAP1 (LDL receptor related protein associated protein 1)
- PPT1 (palmitoyl-protein thioesterase 1)
- ASAH1 (N-acylsphingosine amidohydrolase 1)
- COL2A1 (collagen type II alpha 1 chain)
- PDLIM5 (PDZ and LIM domain 5)
- SUSD4 (sushi domain containing 4)
- RRAGD (Ras related GTP binding D)
- TSPAN4 (tetraspanin 4)
- ENSA (endosulfine alpha)
- NMU (neuromedin U)
- ATP6V0E2 (ATPase H+ transporting V0 subunit e2)
- RAB4A (RAB4A, member RAS oncogene family)
- ALDH1A3 (aldehyde dehydrogenase 1 family member A3)
- OGFOD3 (2-oxoglutarate and iron dependent oxygenase domain containing 3)
- APLP2 (amyloid beta precursor like protein 2)
- CTSO (cathepsin O)
- HMGN4 (high mobility group nucleosomal binding domain 4)
- FCGR1BP (Fc gamma receptor Ib, pseudogene)
- LAMP2 (lysosome associated membrane protein 2)
- MFSD1 (major facilitator superfamily domain containing 1)
- CHI3L2 (chitinase 3 like 2)
- METRN (meteorin, glial cell differentiation regulator)
- CXCL9 (C-X-C motif chemokine ligand 9)
- DPP4 (dipeptidyl peptidase 4)
- TMEM45A (transmembrane protein 45A)
- SH2D1A (SH2 domain containing 1A)
- MEIS2 (Meis homeobox 2)
- SLC35A3 (solute carrier family 35 member A3)
- ENPEP (glutamyl aminopeptidase)
- ARF3 (ARF GTPase 3)
- CHI3L1 (chitinase 3 like 1)
- SERPINA3 (serpin family A member 3)
- SORD (sorbitol dehydrogenase)
- CERS6 (ceramide synthase 6)
- MAP4K4 (mitogen-activated protein kinase kinase kinase kinase 4)
- TMEM106C (transmembrane protein 106C)
- EPB41L3 (erythrocyte membrane protein band 4.1 like 3)
- HLA-DQA1 (major histocompatibility complex, class II, DQ alpha 1)
- MYO6 (myosin VI)
- COL11A1 (collagen type XI alpha 1 chain)
- DNPH1 (2'-deoxynucleoside 5'-phosphate N-hydrolase 1)
- TTC3 (tetratricopeptide repeat domain 3)
- NEBL (nebulette)
- NDUFB2 (NADH:ubiquinone oxidoreductase subunit B2)
- SERPINE1 (serpin family E member 1)
- EPHX2 (epoxide hydrolase 2)
- SRPX (sushi repeat containing protein X-linked)
- CNR1 (cannabinoid receptor 1)
- COL6A3 (collagen type VI alpha 3 chain)
- CTSB (cathepsin B)
- FGF13 (fibroblast growth factor 13)
- FMO2 (flavin containing dimethylaniline monoxygenase 2)
- GPM6B (glycoprotein M6B)
- AOX1 (aldehyde oxidase 1)
- TP53TG1 (TP53 target 1)
- MAN2B2 (mannosidase alpha class 2B member 2)
- PLS3 (plastin 3)
- RARRES1 (retinoic acid receptor responder 1)
- ASPN (asporin)
- CD47 (CD47 molecule)
- OARD1 (O-acyl-ADP-ribose deacylase 1)
- GNS (glucosamine (N-acetyl)-6-sulfatase)
- OSBPL8 (oxysterol binding protein like 8)
- GBP1 (guanylate binding protein 1)
- TOMM34 (translocase of outer mitochondrial membrane 34)
- ARHGAP29 (Rho GTPase activating protein 29)
- CTSC (cathepsin C)
- TMPRSS3 (transmembrane serine protease 3)
- FCER1G (Fc epsilon receptor Ig)
- MTMR11 (myotubularin related protein 11)
- QDPR (quinoid dihydropteridine reductase)
- VIM (vimentin)
- GLIPR1 (GLI pathogenesis related 1)
- TMED9 (transmembrane p24 trafficking protein 9)
- PROCR (protein C receptor)
- PROS1 (protein S)
- TMSB15A (thymosin beta 15A)
- POLR2E (RNA polymerase II, I and III subunit E)
- AIDA (axin interactor, dorsalization associated)
- SLC39A8 (solute carrier family 39 member 8)
- SCG2 (secretogranin II)
- REEP1 (receptor accessory protein 1)
- PGRMC1 (progesterone receptor membrane component 1)
- PAX6 (paired box 6)
- CALD1 (caldesmon 1)
- DCN (decorin)
- CHN1 (chimerin 1)
- PMAIP1 (phorbol-12-myristate-13-acetate-induced protein 1)
- COL1A2 (collagen type I alpha 2 chain)
- ATP5MF (ATP synthase membrane subunit f)
- SUCLG2 (succinate-CoA ligase GDP-forming subunit beta)
- TIMM17B (translocase of inner mitochondrial membrane 17B)
- TUSC3 (tumor suppressor candidate 3)
- CUL4B (cullin 4B)
- FOLR1 (folate receptor alpha)
- CD302 (CD302 molecule)
- SMYD3 (SET and MYND domain containing 3)
- COLEC12 (collectin subfamily member 12)
- COL3A1 (collagen type III alpha 1 chain)
- F12 (coagulation factor XII)
- SLIT2 (slit guidance ligand 2)
- CD3D (CD3 delta subunit of T-cell receptor complex)

Down-regulated or lower (108):
- FA2H (fatty acid 2-hydroxylase)
- KLK11 (kallikrein related peptidase 11)
- TSPYL5 (TSPY like 5)
- NUP62 (nucleoporin 62)
- ZC3H12A (zinc finger CCCH-type containing 12A)
- MMP10 (matrix metallopeptidase 10)
- DNAJA1 (DnaJ heat shock protein family (Hsp40) member A1)
- IL1R2 (interleukin 1 receptor type 2)
- ZFAND5 (zinc finger AN1-type containing 5)
- TUBB4B (tubulin beta 4B class IVb)
- SEC24B (SEC24 homolog B, COPII component)
- ATP2A2 (ATPase sarcoplasmic/endoplasmic reticulum Ca2+ transporting 2)
- CHGB (chromogranin B)
- PHF20 (PHD finger protein 20)
- HSPA1A (heat shock protein family A (Hsp70) member 1A)
- CHORDC1 (cysteine and histidine rich domain containing 1)
- RUNX3 (RUNX family transcription factor 3)
- HOXA5 (homeobox A5)
- TGFBR2 (transforming growth factor beta receptor 2)
- TOB1 (transducer of ERBB2, 1)
- FOXJ3 (forkhead box J3)
- FABP5 (fatty acid binding protein 5)
- KIT (KIT proto-oncogene, receptor tyrosine kinase)
- NFKBIA (NFKB inhibitor alpha)
- SC5D (sterol-C5-desaturase)
- FEN1 (flap structure-specific endonuclease 1)
- LCN2 (lipocalin 2)
- CXCL8 (C-X-C motif chemokine ligand 8)
- SMAD1 (SMAD family member 1)
- CDKN1A (cyclin dependent kinase inhibitor 1A)
- ZMYM2 (zinc finger MYM-type containing 2)
- NFIL3 (nuclear factor, interleukin 3 regulated)
- ID2 (inhibitor of DNA binding 2)
- STAM (signal transducing adaptor molecule)
- MYBPC1 (myosin binding protein C1)
- PRPF4 (pre-mRNA splicing tri-snRNP complex factor PRPF4)
- SCGB2A1 (secretoglobin family 2A member 1)
- IER3 (immediate early response 3)
- KLK6 (kallikrein related peptidase 6)
- BTBD3 (BTB domain containing 3)
- BAMBI (BMP and activin membrane bound inhibitor)
- LITAF (lipopolysaccharide induced TNF factor)
- TBP (TATA-box binding protein)
- ASCL1 (achaete-scute family bHLH transcription factor 1)
- KRT14 (keratin 14)
- ASS1 (argininosuccinate synthase 1)
- IPO13 (importin 13)
- TNFRSF11B (TNF receptor superfamily member 11b)
- DUSP6 (dual specificity phosphatase 6)
- TIMM9 (translocase of inner mitochondrial membrane 9)
- RNF111 (ring finger protein 111)
- CEBPB (CCAAT enhancer binding protein beta)
- SLC38A2 (solute carrier family 38 member 2)
- TXLNA (taxilin alpha)
- SPRR1A (small proline rich protein 1A)
- KPNA2 (karyopherin subunit alpha 2)
- SMAD7 (SMAD family member 7)
- HSPH1 (heat shock protein family H (Hsp110) member 1)
- IDI1 (isopentenyl-diphosphate delta isomerase 1)
- S100P (S100 calcium binding protein P)
- HOXB2 (homeobox B2)
- IGFBP4 (insulin like growth factor binding protein 4)
- PCNA (proliferating cell nuclear antigen)
- MAFF (MAF bZIP transcription factor F)
- CEBPA (CCAAT enhancer binding protein alpha)
- LGALS3BP (galectin 3 binding protein)
- LDLR (low density lipoprotein receptor)
- LTF (lactotransferrin)
- MUC4 (mucin 4, cell surface associated)
- MAL (mal, T cell differentiation protein (MAL blood group))
- HSPA2 (heat shock protein family A (Hsp70) member 2)
- MED13 (mediator complex subunit 13)
- IRS2 (insulin receptor substrate 2)
- TOB2 (transducer of ERBB2, 2)
- KRT6B (keratin 6B)
- PIK3R4 (phosphoinositide-3-kinase regulatory subunit 4)
- SFN (stratifin)
- SORL1 (sortilin related receptor 1)
- HSPA8 (heat shock protein family A (Hsp70) member 8)
- CEBPZ (CCAAT enhancer binding protein zeta)
- TLE1 (TLE family member 1, transcriptional corepressor)
- TOP2A (DNA topoisomerase II alpha)
- HOPX (HOP homeobox)
- SUV39H1 (SUV39H1 histone lysine methyltransferase)
- FASTKD5 (FASTK mitochondrial RNA regulator 5)
- PACSIN3 (protein kinase C and casein kinase substrate in neurons 3)
- IMP3 (IMP U3 small nucleolar ribonucleoprotein 3)
- KRT17 (keratin 17)
- SERPINB3 (serpin family B member 3)
- ATP1B1 (ATPase Na+/K+ transporting subunit beta 1)
- CDK7 (cyclin dependent kinase 7)
- CCL20 (C-C motif chemokine ligand 20)
- TUBB3 (tubulin beta 3 class III)
- LPIN1 (lipin 1)
- MPO (myeloperoxidase)
- MSH6 (mutS homolog 6)
- NOP56 (NOP56 ribonucleoprotein)
- SPRR1B (small proline rich protein 1B)
- KRT23 (keratin 23)
- CDKN1B (cyclin dependent kinase inhibitor 1B)
- MYC (MYC proto-oncogene, bHLH transcription factor)
- FOXO1 (forkhead box O1)
- CD24 (CD24 molecule)
- MOB4 (MOB family member 4, phocein)
- PLPP3 (phospholipid phosphatase 3)
- SOX4 (SRY-box transcription factor 4)
- MED17 (mediator complex subunit 17)
- SRGN (serglycin)
